Organism: Homo sapiens
Source: Enrichr library MCF7 Perturbations from GEO
Set type: genes differentially expressed in MCF7 cells after a perturbation
Resource: http://www.ncbi.nlm.nih.gov/geo/

Up-regulated or higher (338):
ACTB ADRM1 ADSL AIMP2 ALDOA AP1S1 AP2S1 ARCN1 ARF5 ARHGDIA ARL16 ASNSD1 ATIC ATP5F1C ATP5F1EP2 ATP5ME ATP5PB ATP5PO AURKA BASP1 BCAS1 BCAS3 BEX3 BMS1P1 BTF3
BUD23 C9orf78 CAMK2N1 CAP1 CAPNS1 CCDC59 CCT2 CCT8 CD2BP2 CDK2AP1 CDKN3 CEP19 CHCHD10 CHCHD2 CHP1 CHRNA5 CIAO2A CIB1 CIRBP CLPTM1L CLTB CMC2 COA8 COPS5 COQ2
COX17 COX4I1 COX5A COX6B1 COX7A2 COX8A COXFA4 CPNE3 CSK CST3 CTSD CTXN1 CYB5B CYBA CYC1 DAD1 DAP3 DAZAP2 DCTN2 DCTPP1 DDOST DDX18 DDX21 DKC1 DSTN
DYNC2I2 DYNLL1 DYNLT1 ECH1 ECHS1 EDF1 EEF1A1 EEF1G EEF2 EIF2AK1 EIF2S3 EIF3H EIF3K ELOB ELOC EMC3 EMC7 ENO1 ENY2 EPAS1 EPB41L4A-AS1 ERAP2 ESYT2 F2R FAM120A
FASN FAU GAL GGA1 GINS2 GJC1 GLRX5 GNL2 GPAA1 GRPEL1 GRWD1 GTF3A H19 H2AZ1 H2BC12 H3-3B H3P6 HDDC2 HDGF HENMT1 HINT1 HNRNPAB HNRNPD HSPE1 IAH1
IER3 IL18 ILF2 ILF3-DT IMPDH2 IRF2BPL IRX3 ITPK1-AS1 KHDRBS1 KIF22 KPNB1 KRT19 KRT80 KRT81 LAMTOR5 LAPTM4B LDHA LDOC1 LOC100128288 LOC729603 LPP LSM3 LSM7 LY6E MAGT1
MALSU1 MCUR1 MED6 METAP2 METTL5 MGP MIF MRGBP MRPL12 MRPL21 MRPL41 MRPL54 MRPS10 MRPS21 MRPS6 MYL12A MYL12B NAA10 NANS NAXE NDUFA3 NDUFAB1 NDUFB10 NDUFB3 NDUFB7
NDUFS3 NDUFS5 NDUFS8 NEDD8 NELFCD NHP2 NME1-NME2 NME4 NOL11 NOP10 NOP58 NRIP1 NSA2 NSUN2 NT5C3A NUCLEOLIN OAZ1 PA2G4 PAXX PCBP2 PCLAF PEBP1 PGD PITX1 PLA2G10
PLPBP PNPO POLE4 POLR2G POLR2H POLR2I POMP PPP1R14B PRDX1 PRPF19 PRPF3 PRR13 PSMA3 PSMA4 PSMA5 PSMA6 PSMB4 PSMB7 PSMC2 PSMD1 PSMD6 PSMD7 PSME2 PTBP1 PURB
RAB11A RAB25 RAB8A RAD51C RALB RHBDD2 RHEB RHOB RNF7 RNU6-1 RNU6-15P RPA3 RPL13A RPL13AP20 RPL13AP5 RPL15 RPL18 RPL19P12 RPL24 RPL35A RPL36 RPL36AL RPL7A RPL8 RPLP0
RPLP2 RPS11 RPS13 RPS18 RPS20 RPS21 RPS24 RPS25 RPS26 RPS26P11 RPS29 RPS5 RPS6KA4 RPS9 RPSA RSL24D1 S100A10 S100P SAC3D1 SAE1 SAT1 SEC11C SEC61B SEC61G SEM1
SET SF3B4 SHMT2 SKIC8 SLC25A1 SLC25A51 SLC35B1 SLC52A2 SLIRP SNORA12 SNRNP25 SNRPA1 SNRPB2 SNRPD2 SNRPF SOD1 SPCS1 SPINT2 SRP19 SRSF2 SS18L2 SSBP1 SSR4 STUB1 SUMO3
SUPT16H SUZ12 TBCA TBX2 TECR TGFBI TIMM23 TIMM9 TIMP1 TMBIM6 TMED2 TMED3 TMEM17 TMSB4X TOMM20 TOMM40 TOMM6 TRAM1 TRIP6 TRMT112 TUBA1C TUBB4B TXNDC17 UBAC1 UBE2C
UCHL3 UCP2 UQCRFS1 UQCRQ UTP4 VMP1 WBP2 XPNPEP3 YBX3 YTHDF1 ZMAT3 ZNF394 ZNF549

Down-regulated or lower (262):
AARS1, AFF4, AIDA, ALDH9A1, AMY1C, ANKRD33, ANXA2P2, ANXA5, APPBP2, ARL6IP1, ATP1A1, ATP5F1B, ATP5F1E, ATP5PD, ATP6AP1, BAMBI, BCAP31, BCYRN1, BMI1, BMP7, BNIP3, BRAT1, C1QBP, CA12, CALM3,
CARM1, CCDC6, CCND1, CCNI, CCT3, CD24, CDC37, CDH1, CDIPT, CDK5RAP3, CDT1, CEBPB, CELSR2, CETN2, CHMP1A, CHMP4A, CKS1B, CKS2, CLCN7, CLDN3, CLIC1, CLIC3, COMMD3, COPRS, COX6C,
COX7A2L, CSTB, CXXC5, DARS1, DBNDD1, DCPH1, DDB1, DDX5, DECR1, DEK, DHCR24, DHX15, DNAJA1, DNMT1, EEF1A2, EIF3A, EIF3B, EIF3L, EIF4A1, EIF4A2, EIF4E2, ELF1, ESR1, ESYT1, EVL,
FAM177A1, FARSB, FLJ43681, FLOT2, GAPDH, GCN1, GHITM, GLA, H3-5, H4C3, HEBP2, HEY2, HMG20B, HMGN1, HNRNPA1P10, HNRNPA1P33, HNRNPR, HSP90AA1, HSPA1A, HSPA1B, HSPB1, IARS2, IFITM3, IGFBP4, IRAK1,
ITPR3, JMJD8, JTB, KCNH6, LAIR1, LAMA5, LASP1, LGALS1, LILRB3, LTA4H, LXN, MARCHF7, MDH1, MLPH, MSH3, MSH6, MSMB, MT1A, MT2A, MYC, NBPF9, NCOA4, NDUFA13, NDUFB2, NDUFB5,
NHERF1, NINJ1, NMD3, NPC2, ORC6, OST4, P4HB, PABPC1, PABPC4, PARK7, PCBP1, PDCD7, PDXDC1, PERP, PHGDH, PIK3R2, PLOD1, PMS2P4, POLE3, PPIC, PPP1CC, PRSS23, PSAP, PSMB1, PSMB6,
PTBP3, PTGES3, PTOV1, PTPRF, PTTG1IP, RAB11FIP3, RAB31, RAB40C, RACK1, RAMP2-AS1, RAN, RCC2, RDX, RHOT2, RNA28S5, ROCK2, RPL11, RPL12, RPL13, RPL13AP3, RPL13AP6, RPL18A, RPL23, RPL26, RPL27,
RPL27A, RPL3, RPL30, RPL31, RPL35, RPL37A, RPL39, RPL5, RPL6, RPL7, RPL9, RPS12, RPS14, RPS15, RPS16, RPS17, RPS19, RPS2, RPS27, RPS28, RPS3A, RPS4X, RPS6KB1, RPS8, RPSAP9,
RRP7BP, RUSC1, SARAF, SEC61A1, SEPTIN9, SERF2, SERPINA3, SERPINH1, SF3B3, SGSM2, SH3GLB2, SHCBP1, SLC25A6, SLC38A2, SLC44A1, SLC7A5, SNAR-A1, SNHG1, SNRPB, SNRPG, SNX3, SOX4, SPDEF, SPPL2A, SPSB3,
SPTSSB, SQSTM1, STK36, SUMO2, TACSTD2, TCAF1, TEAD2, TFF1, TFF3, THOC7, TKT, TMA7, TMEM14B, TMEM183BP, TMEM258, TMSB10, TPI1P2, TPT1, TSEN34, TST, TUBA1B, TUBB, TUFM, UGDH, UQCRBP1,
UQCRHL, VAMP8, VPS51, WDR54, XBP1, XRCC6, YWHAQ, YWHAZ, YY1, ZDHHC7, ZFP36L2, ZNF217

Set: folicacid GSE68651 mcf7:153
Study: GSE68651
